CRCGN009_HEPG2_24H:O08
Homo sapiens, Harmonizome dataset Carcinogenome Chemical Perturbation Carcinogenicity Signatures

monochloroacetic acid 19.4 um perturbation at 24 h in HEPG2 (Carcinogenome)

Set type: small molecule perturbation
Association: gene-small molecule perturbation associations by differential expression of gene following small molecule perturbation
Measurement: gene expression by L1000 assay

Increased expression (27):
ABHD6, CYCS, RPP38, CLPX, CHMP6, NUDT9, CARMIL1, MYLK, CBR3, CCNF, HLA-DMA, ABCC5, PNKP, PLS1, GSTZ1, CXCR4, RXYLT1, STXBP2, CHN1, HOXA10, EVL, ANO1, PLSCR1, HEBP1, ZNF589,
GNA15, TMED9

Decreased expression (23):
- LDHD (lactate dehydrogenase D)
- VDAC1 (voltage dependent anion channel 1)
- CCNB2 (cyclin B2)
- CNDP2 (carnosine dipeptidase 2)
- VAT1 (vesicle amine transport 1)
- PPP2R3C (protein phosphatase 2 regulatory subunit B''gamma)
- ATP6V1D (ATPase H+ transporting V1 subunit D)
- CSK (C-terminal Src kinase)
- ITGB1BP1 (integrin subunit beta 1 binding protein 1)
- EGF (epidermal growth factor)
- NT5DC2 (5'-nucleotidase domain containing 2)
- ST6GALNAC2 (ST6 N-acetylgalactosaminide alpha-2,6-sialyltransferase 2)
- PCNA (proliferating cell nuclear antigen)
- TUBB6 (tubulin beta 6 class V)
- NRIP1 (nuclear receptor interacting protein 1)
- KDM3A (lysine demethylase 3A)
- ITGAE (integrin subunit alpha E)
- UBE3C (ubiquitin protein ligase E3C)
- HERPUD1 (homocysteine inducible ER protein with ubiquitin like domain 1)
- GTF2H3 (general transcription factor IIH subunit 3)
- ACAA1 (acetyl-CoA acyltransferase 1)
- DERA (deoxyribose-phosphate aldolase)
- FAH (fumarylacetoacetate hydrolase)
